Organism: Homo sapiens
Source: Enrichr library LINCS L1000 Chem Pert
Set type: genes differentially expressed after treatment with a drug or compound
Resource: https://clue.io/

Up-regulated or higher (94):
- ABR (ABR activator of RhoGEF and GTPase)
- AFF1 (ALF transcription elongation factor 1)
- ALG12 (ALG12 alpha-1,6-mannosyltransferase)
- BRD3OS (BRD3 opposite strand)
- BRINP3 (BMP/retinoic acid inducible neural specific 3)
- CCDC30 (coiled-coil domain containing 30)
- CCP110 (centriolar coiled-coil protein 110)
- CD24 (CD24 molecule)
- CDC14A (cell division cycle 14A)
- CEP76 (centrosomal protein 76)
- COCH (cochlin)
- CPD (carboxypeptidase D)
- CRYGB (crystallin gamma B)
- DBI (diazepam binding inhibitor, acyl-CoA binding protein)
- DDX31 (DEAD-box helicase 31)
- DPM3 (dolichyl-phosphate mannosyltransferase subunit 3, regulatory)
- DTNA (dystrobrevin alpha)
- EPS8 (EGFR pathway substrate 8, signaling adaptor)
- ESYT1 (extended synaptotagmin 1)
- ETAA1 (ETAA1 activator of ATR kinase)
- FBXO9 (F-box protein 9)
- GABPB1 (GA binding protein transcription factor subunit beta 1)
- H2BC8 (H2B clustered histone 8)
- HAVCR1 (hepatitis A virus cellular receptor 1)
- HNRNPA3 (heterogeneous nuclear ribonucleoprotein A3)
- HTR5A (5-hydroxytryptamine receptor 5A)
- IFI44L (interferon induced protein 44 like)
- IL16 (interleukin 16)
- IL27RA (interleukin 27 receptor subunit alpha)
- IL6ST (interleukin 6 cytokine family signal transducer)
- IQCH (IQ motif containing H)
- ITCH (itchy E3 ubiquitin protein ligase)
- ITFG2 (integrin alpha FG-GAP repeat containing 2)
- ITGA10 (integrin subunit alpha 10)
- ITPR1 (inositol 1,4,5-trisphosphate receptor type 1)
- JUN (Jun proto-oncogene, AP-1 transcription factor subunit)
- KATNA1 (katanin catalytic subunit A1)
- KCNMA1 (potassium calcium-activated channel subfamily M alpha 1)
- KDELR2 (KDEL endoplasmic reticulum protein retention receptor 2)
- KDM4B (lysine demethylase 4B)
- KIAA0894
- KIF18B (kinesin family member 18B)
- KLHL9 (kelch like family member 9)
- LMX1B (LIM homeobox transcription factor 1 beta)
- LOC100508797
- LOX (lysyl oxidase)
- MAP7D3 (MAP7 domain containing 3)
- MARS1 (methionyl-tRNA synthetase 1)
- MEST (mesoderm specific transcript)
- MIF (macrophage migration inhibitory factor)
- MIS18A (MIS18 kinetochore protein A)
- MLEC (malectin)
- MSX1 (msh homeobox 1)
- NASP (nuclear autoantigenic sperm protein)
- NEU2 (neuraminidase 2)
- NFKBIB (NFKB inhibitor beta)
- NPBWR2 (neuropeptides B and W receptor 2)
- NR0B1 (nuclear receptor subfamily 0 group B member 1)
- NR0B2 (nuclear receptor subfamily 0 group B member 2)
- NSUN6 (NOP2/Sun RNA methyltransferase 6)
- OR7A5 (olfactory receptor family 7 subfamily A member 5)
- PARD3 (par-3 family cell polarity regulator)
- PATJ (PATJ crumbs cell polarity complex component)
- PCLAF (PCNA clamp associated factor)
- PDK3 (pyruvate dehydrogenase kinase 3)
- PGGT1B (protein geranylgeranyltransferase type I subunit beta)
- PHKA1 (phosphorylase kinase regulatory subunit alpha 1)
- PLEKHH3 (pleckstrin homology, MyTH4 and FERM domain containing H3)
- PMP22 (peripheral myelin protein 22)
- POU3F2 (POU class 3 homeobox 2)
- PPFIBP2 (PPFIB scaffold protein 2)
- PPIA (peptidylprolyl isomerase A)
- PROM1 (prominin 1)
- PSG1 (pregnancy specific beta-1-glycoprotein 1)
- PSG3 (pregnancy specific beta-1-glycoprotein 3)
- PTGDR (prostaglandin D2 receptor)
- PVALB (parvalbumin)
- PVR (PVR cell adhesion molecule)
- QKI (QKI, KH domain containing RNA binding)
- RAB3GAP1 (RAB3 GTPase activating protein catalytic subunit 1)
- RASGRP2 (RAS guanyl releasing protein 2)
- SMYD3 (SET and MYND domain containing 3)
- TANC2 (tetratricopeptide repeat, ankyrin repeat and coiled-coil containing 2)
- TAOK2 (TAO kinase 2)
- TBC1D1 (TBC1 domain family member 1)
- TCP10L (t-complex 10 like)
- TCP11L1 (t-complex 11 like 1)
- TEAD3 (TEA domain transcription factor 3)
- TJAP1 (tight junction associated protein 1)
- TM9SF1 (transmembrane 9 superfamily member 1)
- TMEM109 (transmembrane protein 109)
- TNS2 (tensin 2)
- WASHC3 (WASH complex subunit 3)
- ZNF329 (zinc finger protein 329)

Down-regulated or lower (42):
APOD HLF ASH1L ABHD5 EPRS1 CACNB1 ATXN7L1 HOOK1 BLVRA APOC4 DLG3 CBFA2T2 IDH2 CLTCL1 ASGR2 LMF2 RPS16 ETV5 AP1S1 ASAP3 CLDN7 AQP1 HDGFL3 PLSCR1 PUM2
SLC25A16 FAM120A CEP57 BRCA2 ATP2A3 ATG3 CNTNAP1 PRKAR1B ALDH1A2 SPX BPESC1 CASP1 B4GALT7 RAB27A CALR CPS1-IT1 ARPP19

Set: CPC009 HEPG2 6H-clopidogrel-10.0
